LJP005 HT29 24H-CP466722-10
Homo sapiens, Enrichr library LINCS L1000 Chem Pert

Set type: genes differentially expressed after treatment with a drug or compound
Resource: https://clue.io/

Up-regulated or higher (55):
AARS1, ADIRF, AMACR, AOC1, ASNS, ASS1, ATF3, ATF4, CHAC1, CLIC4, CMAHP, CPA3, DAPK1, DDIT4, DNAJA3, EIF4EBP1, FAIM, FOLR1, H2AC6, HERPUD1, HOXA5, IFI6, IFITM1, IGKV1-5, IRF7,
ISG15, ITM2C, JCHAIN, MFAP5, MSLN, NNMT, NPDC1, PCK2, PHGDH, PLAAT3, PLEKHA5, PNMA2, PROM1, PSAT1, RABGAP1L, RSRP1, SCGB2A1, SEZ6L2, SHMT2, SLC1A4, SLC38A2, SLC7A11, SLPI, SSR4, TCFL5,
TNNT1, TOM1L1, TSC22D3, TWIST1, ZDHHC11

Down-regulated or lower (27):
AGTR1, ASPH, CRYAB, DBI, EDEM1, EGR2, EGR3, ENDOD1, HACD2, IL1R2, ITPR1, LRP8, MYLK, NES, NR4A2, PCP4, PEG10, PSME4, S100A10, SERPINE2, SFRP1, SGCB, SPTBN1, ST3GAL5, TM4SF1,
UCHL1, ZFP36L2
